Organism: Homo sapiens
Source: Enrichr library MCF7 Perturbations from GEO
Set type: genes differentially expressed in MCF7 cells after a perturbation
Resource: http://www.ncbi.nlm.nih.gov/geo/

Up-regulated or higher (350):
ABAT, ABRACL, ACSL3, ACTR10, AGR3, AHSA1, ALCAM, ANAPC13, ANP32B, ANXA2, ANXA2P2, AP1S1, APEX1, APPBP2, ARL6IP5, ARPC3, ATIC, ATOX1, ATP5F1C, ATP5MC1, ATP5MC2, ATP5MC3, ATP5ME, ATP5MJ, ATP5PB,
ATP5PF, ATP6V0B, ATP6V1E1, ATP6V1F, ATP6V1G1, B2M, BASP1, BCAS2, BLVRB, BRIP1, BRK1, BTF3, BUB3, C19orf33, CA2, CCNH, CD63, CDC123, CEBPZ, CEP15, CETN2, CETN3, CHCHD1, CHCHD2, CHMP2A,
CHMP5, CHURC1, CKS2, CLIC3, CLNS1A, COMMD8, COPS5, COX14, COX17, COX6B1, COX7A2, COX7B, COX7C, COXFA4, CSTB, CUTA, CYCS, CYSTM1, DAD1, DECR1, DNAJA1, DNAJB11, DNAJC1, DSP, DYNC1I2,
EAPP, EBAG9, EBPL, EEF2, EIF2A, EIF2S2, EIF3A, EIF3E, EIF3H, EIF3K, EIF3M, EIF4B, ELF1, EMC2, EMP2, ENY2, EPB41L4A-AS1, ERH, FAM162A, FAM217B, FIS1, FTL, FXYD3, GABARAPL2, GAS5,
GGCT, GLA, GLRX2, GMFB, GSTM3, H2AC19, H2AC6, H2BC12, H2BC12L, H2BC5, HIGD1A, HIGD2A, HILPDA, HINT1, HMGN1, HNRNPA3, HSP90AB1, HSP90B1, HSPE1, IARS1, IFI6, IFITM2, ISCU, ISG15, KTN1,
KYNU, LAMTOR1, LAMTOR5, LAP3, LAPTM4A, LGALS1, LINC00992, LOC100129361, LOC645722, LXN, LYRM1, MAGED1, MAL2, MALAT1, MDH1, METTL5, MGP, MGST1, MIF, MMADHC, MORF4L1, MRFAP1, MRFAP1L1, MRPL13, MRPL22,
MRPL36, MRPL50, MRPS21, MRPS23, MRPS33, MSMB, MT-CO3, MT-ND2, MT1X, MT2A, MTIF2, MYL12A, MYL12B, MYO5C, NAA38, NAA50, NACA, NAP1L1, NARS1, NBN, NDUFA1, NDUFA12, NDUFB2, NDUFB3, NDUFS3,
NEAT1, NEDD8, NOL7, NOP10, NOP58, NPC2, NRCAM, NRIP1, NSA2, OST4, OTUD6B-AS1, PAIP2, PAPSS2, PARK7, PDCD10, PDCL3P4, PEBP1, PFDN5, PIGP, PMPCB, PNN, POLR2K, POMP, PPA1, PPIC,
PPIG, PPIL3, PPP3CA, PRDX1, PRDX4, PRDX5, PRPF40A, PSMA1, PSMA4, PSMA6, PSMC1, PSMC5, PSMC6, PSMD10, PSMD14, PSME1, PSME2, PSMG1, PSMG2, PTMAP5, PTRH2, PTRHD1, RAB13, RAB1A, RAB25,
RABAC1, RAN, RBX1, RDX, RGS22, RLN2, RNASEK, RPF2, RPL10, RPL11, RPL13A, RPL14, RPL17, RPL19, RPL22, RPL22L1, RPL23, RPL26, RPL26L1, RPL29, RPL3, RPL34, RPL35A, RPL36AL, RPL4,
RPL6, RPLP0, RPLP0P6, RPS13, RPS14P3, RPS23, RPS6, RPS8, RPS9, RRAGA, RSL24D1, RTN4, RTRAF, S100A10, S100A11, SBDS, SCP2, SEC11A, SEC61B, SEC61G, SELENOF, SELENOW, SEM1, SERF2, SERPINA3,
SF3B5, SF3B6, SGK3, SH3BGRL, SH3BP5, SHLD2, SLC25A6, SLC38A1, SLC6A14, SMIM26, SNHG1, SNHG19, SNHG32, SNHG6, SNHG8, SNRPD2, SNRPD3, SNRPF, SNX3, SOD1, SPCS1, SRP14, SRP19, SRP9, SSB,
SSR2, SSR4, ST13, SUCO, SYBU, SYTL2, SYTL5, TAF9, TATDN1, TCEAL1, TCEAL3, TCEAL4, TIMMDC1, TMED10, TMEM126A, TMEM14A, TMEM14C, TMEM150C, TMEM192, TMEM205, TMEM258, TMEM60, TMSB10, TOMM20, TOMM6,
TOMM7, TOP1, TPD52L1, TPRKB, TRIAP1, TRMT112, TSG101, TTC3, TXN, TXNIP, UBB, UFC1, UQCR10, UQCRB, UQCRC2, UQCRFS1, UQCRH, USP16, UTP3, VAMP8, ZCRB1, ZDHHC7, ZFAS1, ZNG1A, ZNG1F

Down-regulated or lower (250):
ACTB, ACTG1, ADIPOR1, ADNP, AHCY, ALDOA, ALYREF, ANXA7, ARL6IP1, ARPC1A, ATP5F1B, ATP5F1E, ATP5MF, ATP6AP1, ATP6V0D1, ATP6V0E1, B3GALNT1, BAG3, BAMBI, BCAS3, BRI3BP, CCDC117, CCND1, CCNI, CCT4,
CCT7, CD24, CD81, CDIPT, CDK1, CDK2AP1, CDK4, CEBPB, CERS2, CPNE3, CS, CYFIP1, CYP1B1, DAZAP2, DCAF6, DCPH1, DDIT4, DDOST, DDX39A, DHCR24, DHCR7, DKK1, DLD, DYNLL1, ECHS1,
EEF1A1, EIF3CL, EIF4G2, ENO1, FAM220A, FBP1, FTH1P5, GABARAP, GAPDH, GCH1, GDF15, GDI2, GET1, GFRA1, GID8, GINS1, GLO1, GNAS, GNB1, GNB2, GOLPH3, GPI, GPRC5A, H2AZ1, H4C3,
HEXB, HIF1A, HLA-A, HMGB1, HMGB2, HMGN2, HNRNPA1, HNRNPF, HNRNPK, HNRNPUL1, HSP90AA1, HSPA1A, HSPA1B, HSPA8, HSPB1, ID1, ID2, ID3, IDH1, IER3, IER5, IGFBP2, IRAK1, ISOC1, KARS1,
KDELR2, KPNA2, KRT18, KRT6A, KRT8, LAPTM4B, LINC00052, LMNB1, LRRC59, LUZP6, LYPLA1, MCM7, MDK, MELK, MEST, METRNL, MOB1A, MRPS24, MT-ATP6, MT-CO1, MT-CO2, MT-ND3, MT-ND6, MTCH1, MTHFD2,
MTMR4, MYD88, MZT2A, NACA4P, NELFCD, NET1, NPTN, NQO1, NTAQ1, NUCKS1, NUCLEOLIN, OAT, ODC1, P4HB, PABIR2, PABPC3, PAPSS1, PCBP1, PDIA6, PGK1, PGRMC1, PIAS3, PLEKHF2, POLE3, POLR2G,
POLR2I, PPM1D, PPP1CA, PPP1CC, PRMT6, PRR11, PTBP1, PTGES3, PTMA, PTTG1IP, PUF60, RAB6A, RAD23B, RAP1B, RBBP7, RCC2, RCN2, RHOA, RMI2, RNASEH2A, RNF11, RNF139, RPL12, RPL21, RPL23A,
RPL30, RPL32, RPL35, RPL37A, RPL39, RPL41, RPN1, RPS15, RPS15A, RPS18, RPS2, RPS27, RPS29, RPSA, SAC3D1, SACK1D, SAPCD2, SAT1, SETP4, SLC25A43, SLC25A5, SLC7A5, SLIRP, SMNDC1, SNRNP25,
SNRPA1, SNX17, SPINT2, SPPL2A, SRSF1, SRSF2, SRSF6, SRSF9, STARD7, STIP1, STK24, SULF2, SUMO3, SURF4, TAGLN2, TKT, TMED2, TMEM123, TMEM64, TMSB4X, TMX1, TPD52, TPI1, TPT1, TRIP13,
TSEN34, TSPAN13, TST, TUBA1A, TUBA1B, TUBA1C, TUBB, TUBB3, TUBB4B, TUBG1, UBC, UBE2E3, UBE2S, UCP2, UGDH, UHRF1, UNG, XPOT, YTHDF1, YWHAG, YWHAQ, YWHAZ, ZFYVE21, ZNF217, ZWINT

Gene set: CD82 siRNA 96 hrs GSE53668 mcf7:293
Study: GSE53668
